# estradiol-1021

Organism: Homo sapiens
Source: Harmonizome dataset CMAP Signatures of Differentially Expressed Genes for Small Molecules
Set type: small molecule perturbation
Association: gene-small molecule associations by differential expression of gene following small molecule perturbation
Measurement: gene expression by microarray

Increased expression (99):
RDH11, CLDN15, VEGFA, ENTREP1, SIK3, SLC30A3, ATP11A, MPP3, PDE4DIP, SGK1, CWC25, INHBE, NPY1R, GGA2, APBA3, TGM2, PIN1, AKR1C2, KLF10, AKR1C1, SETD4, KIF13A, SLC48A1, SUN1, COPS8,
PLXNA1, ABHD2, JAK2, ZNF286A, SLC2A8, PSMD9, RSPH14, MED6, GRK5, ECH1, BTN2A1, SFTPB, PCBP3, DNAH3, PITX1, ZNF573, CXCR4, H1-3, TBC1D17, TSPYL2, MBTD1, ABL2, PLEKHG3, CA11, IFT25,
GNAZ, ZNF639, ZER1, EGR3, GGA1, PRAF2, DENND2B, CLCN5, GPR21, SOCS6, TUBA3C, IRF2BP1, ZNF580, S100A8, THBD, UBOX5, PSG9, TTBK2, KYAT1, EPS8L1, PRKD3, HOXB2, ATAT1, AJAP1, DVL2,
CDKN2D, CBX7, DNAJB9, RUSF1, BCL2L11, TMPRSS3, SYBU, LARS2, VIPR1, APP, PDZK1, AFF4, FANCA, CDKAL1, BIK, SERPINB9, ZNF34, NAV2, LARP7, NFX1, SRSF8, PPP1R3D, LOC644450, AP2S1

Decreased expression (97):
FKBP5, MAP3K20, SCGB2A2, HSD17B11, ACVR2B, ALG12, ABCA12, GALK1, GFPT2, EFNA1, TNS2, TUBA3D, GLB1L, IREB2, ABCC4, SPIDR, GDAP1, DGKE, MRM1, ZNF710, ID1, GIT1, RNF39, SCRN3, BBC3,
TIMM50, XK, POLH, ZFAND3, CLCN6, NDUFA1, NRGN, PIK3R2, LRP3, DIP2A, MAFB, MBTPS2, MDM4, CTAGE9, NKAIN1, TANC2, CDKL3, SCML2, DAPP1, PODXL2, RNF2, ARL15, POM121, RNF19A, LRRC20,
ARID3B, MT1HL1, CCNK, SNAI2, PPP2R1A, ABCC6, H2BC11, KCTD7, EEF2KMT, PIBF1, YJU2B, CCDC68, MAFG, NECTIN3, MCC, CLCN2, KIAA0513, RGP1, TRIM36, SCHIP1, XRCC3, SLC25A22, KDM7A, RNF126P1, BMP4,
NPIPB15, PDK1, PIGH, TNRC6B, SIRT2, MC1R, BCOR, ASB7, SLC20A2, IRF7, CRYBB2P1, COL4A5, GRTP1, ENTPD5, HS1BP3, TPRA1, ASPSCR1, CALCOCO1, R3HCC1L, OR7E156P, NOD1, ORAI3
